Gene list: BB-83-OX58_0.01uM
Species: Homo sapiens
Database: Harmonizome dataset NIBR DRUG-seq U2OS MoA Box Gene Expression Profiles
Description: Dose=0.01uM (Novartis)
Set type: drug perturbation
Association: gene-drug perturbation associations by differential expression of gene following drug perturbation
Measurement: gene expression by RNA-seq

Increased expression (86):
RPS16, RPS15, RPL37A, ROMO1, RPS5, COX8A, POLR2E, RPL18A, RPS14, SNRPB, UBC, NDUFB10, SSR4, ATOX1, ZNF90, PLEC, TIMM17B, MLF2, RPS27, RPL18, NDUFA11, COX5B, RPLP2, NDUFA13, COX6B1,
SSNA1, UBA52, EIF5AL1, VPS28, SIGMAR1, GSTP1, NDUFB7, SEC61A1, CST3, CAPNS1, MAP7D1, SRMS, TNNT1, TAGLN2, S100A2, NF2, SCAND1, TIMP1, FTL, FAAP20, NDUFA9, HMGA1, KRT17, HSD17B10, C19orf33,
SNRPD2, HIGD2A, GUK1, MZT2A, BLVRB, AP2S1, NDUFC2, MVP, MYL2, NDUFA3, FAU, YDJC, RPL35A, RPL15, UQCR11, RPL28, LMNA, MAD2L2, NOC4L, ZNRD2, SLCO5A1, CCND3, COMMD4, SPANXB1, PAFAH1B3,
ERGIC3, LAMTOR4, ARL2, RAD9A, HSPB1, WDR46, AXL, PYCR1, RNASEK, AP1M2, S100A6

Decreased expression (37):
- ZNF740 (zinc finger protein 740)
- RPS4X (ribosomal protein S4 X-linked)
- RPL11 (ribosomal protein L11)
- LSM1 (LSM1 homolog, mRNA degradation associated)
- MAGEA4 (MAGE family member A4)
- VIM (vimentin)
- CCT6A (chaperonin containing TCP1 subunit 6A)
- PRAME (PRAME nuclear receptor transcriptional regulator)
- PSMG2 (proteasome assembly chaperone 2)
- UBE2E3 (ubiquitin conjugating enzyme E2 E3)
- CMAS (cytidine monophosphate N-acetylneuraminic acid synthetase)
- EBNA1BP2 (EBNA1 binding protein 2)
- RRM2 (ribonucleotide reductase regulatory subunit M2)
- TOMM7 (translocase of outer mitochondrial membrane 7)
- CCDC71 (coiled-coil domain containing 71)
- KPNA1 (karyopherin subunit alpha 1)
- RHOB (ras homolog family member B)
- RPL27A (ribosomal protein L27a)
- EEF1A1 (eukaryotic translation elongation factor 1 alpha 1)
- DHRS2 (dehydrogenase/reductase 2)
- CCDC32 (coiled-coil domain containing 32)
- ACTG1 (actin gamma 1)
- LAYN (layilin)
- LRFN4 (leucine rich repeat and fibronectin type III domain containing 4)
- NSD2 (nuclear receptor binding SET domain protein 2)
- RPS20 (ribosomal protein S20)
- FHL2 (four and a half LIM domains 2)
- KTN1 (kinectin 1)
- LAMTOR5 (late endosomal/lysosomal adaptor, MAPK and MTOR activator 5)
- MTCH1 (mitochondrial carrier 1)
- GBE1 (1,4-alpha-glucan branching enzyme 1)
- SRSF7 (serine and arginine rich splicing factor 7)
- ORC6 (origin recognition complex subunit 6)
- PGK1 (phosphoglycerate kinase 1)
- NPC2 (NPC intracellular cholesterol transporter 2)
- STOM (stomatin)
- SEC23IP (SEC23 interacting protein)
